Organism: Homo sapiens
Source: Harmonizome dataset LINCS L1000 CMAP Signatures of Differentially Expressed Genes for Small Molecules
Set type: small molecule perturbation
Association: gene-small molecule associations by differential expression of gene following small molecule perturbation
Measurement: gene expression by L1000 assay

Increased expression (109):
COL8A2, GOLGA8A, TPP1, CCN2, HLA-E, MFAP5, ZFAND1, MYC, ITPR3, LETMD1, MYO1D, MET, ZC2HC1A, PROM1, EGFR, RPL31, GSN, NR1D2, EIF3G, SULT1C2, IFITM1, AHNAK2, MXI1, ST6GALNAC2, PTN,
MNAT1, GPR137B, KLHL24, LAMC2, SST, DNAJB2, HMGA1, SNHG32, ORAI3, EIF4B, SLC30A1, RIOK3, SPATA20, S100P, DLK1, MAP1LC3B, LAMA3, NUPR1, NBR1, ABCA1, LXN, PLEKHA5, SEMA3C, IRS2, DUSP3,
EIF3E, EMP1, IDS, 1060P11.3, IFI6, ISG20, LGALS3, IGF2BP2, DUSP4, NPDC1, RNMT, ANXA1, F2RL1, BTG1, NOP53, ZNF277, CST1, DSG2, CD55, HCLS1, LAMB3, SQSTM1, SINHCAF, VAT1, SORBS2,
CAMLG, LAMP2, FXR1, BHLHE41, GULP1, DST, TFPI2, TAC1, RGS10, IGBP1, DUSP10, CD9, PHKG2, FGF13, NEDD4L, ANK3, SAT1, IFI27, FZD6, AMIGO2, NPC1, HMGA2, DUSP22, SCG5, GPNMB,
HBP1, QPCT, IRS1, RNASET2, FYN, MAFF, CD44, TIMP2, PABPC4

Decreased expression (134):
BRCA1, MYBL1, TPX2, ACAT2, TSPAN13, CDC45, GINS2, EBP, G6PD, LMNB1, TMPO, PPP1R3C, CCNA2, HMGCS1, CDC25A, SHCBP1, ENO1, TPSAB1, PBK, KIF20A, SPC25, MLEC, RRM1, NPR3, BIRC5,
NFATC3, ASPM, EZH2, JCHAIN, TRIP13, ESPL1, MYBL2, NEK2, MCM4, MELK, NEMP1, AQP3, BUB1, ATAD2, CEP55, SNRPB, DCXR, CRELD2, ZWINT, MKI67, TUBG1, VRK1, TRMT5, CDCA8, PCNA,
INSIG1, SKP2, PHGDH, NEIL3, IGL, PGD, UCHL1, UBE2C, MCM6, FANCI, CDK1, MAD2L1, UBE2S, MCM5, FOXM1, RACGAP1, CKS2, PLK1, CDC6, CKLF, MYCBP, DTL, PRC1, NQO1, YKT6,
PCLAF, SUV39H1, KPNA2, LPL, TYMS, DHCR24, HAT1, AURKA, DHCR7, MALL, MCM10, TACC3, LSM4, DDIT4, NDC80, FEN1, NDUFB6, NCAPG, MSMO1, NCAPG2, GINS1, CENPE, CENPU, SMC2, CYB5A,
SDF2L1, HACD3, POLR3K, SEC23B, NUSAP1, CDC20, TIMELESS, GTSE1, RPA3, H2AX, DEPDC1, CKS1B, KIF18B, PARP2, CSE1L, HMGB2, NUP85, ACSL1, TK1, RRM2, MCAM, SFTPA2, RFC3, GCLM, PSPH,
NES, JPT1, CNN3, RANBP1, SCD, PDHX, CCNF, ASF1B, IGFBP5

Gene set: BRD-K67868012_PI-103_HME1_24_h_1.11_um
